Set: Vinblastine (sulfate)_SW 1088
Species: Homo sapiens
Database: Harmonizome dataset Tahoe Therapeutics Tahoe 100M Perturbation Atlas
Description: Vinblastine (sulfate) perturbation in SW 1088 cell line (Tahoe Therapeutics)
Set type: drug perturbation
Association: gene-drug perturbation associations by differential expression of gene following drug perturbation
Measurement: gene expression by RNA-seq

Increased expression (100):
IGFBP3, HYCC1, NRXN3, VEGFC, SEMA5A, KYNU, COL6A3, HNRNPA2B1, VCL, HIP1, HNRNPC, DIAPH3, MKI67, AHR, RUNX1, PTPRK, BRIP1, MBNL2, FNIP1, TTC3, RALA, PICALM, CSNK1A1, ARHGAP24, BRAF,
UBA6, LOX, INTS6, XPO1, PRELID2, BBS9, DST, NBEAL1, AEBP2, HP1BP3, TNPO3, PRKCE, ZMIZ1, KMT2C, ASPH, IMMP2L, ANKRD28, MMAB, NUDCD3, SAMD4A, RBFOX2, PGM3, SND1, ATP2A2, TPM1,
MARCHF7, SETX, CCNT2, DMTF1, RAD51B, ARHGAP35, ERBIN, MACF1, JPH2, QTMAN, SUCO, TENT5A, ZBTB20, OXSR1, DIDO1, TRRAP, RRM2, HSPA13, ZSWIM6, MRTFA, SOX5, FHIT, COG5, SPDYA, FAF1,
MAGED1, BIRC6, PPP1R12B, ASAP2, PFKFB4, TRA2A, MAPK8, CDH11, EXOC6B, PPIP5K2, GOLGB1, UBE3C, TMEM167A, ZNF83, GPATCH2L, RBMS3, SDK1, HECTD4, BCAR3, PAG1, ECPAS, FAM13B, COL4A1, MKLN1, MCPH1

Decreased expression (100):
MT2A, GAPDH, TMSB10, VIM, FTL, HLA-B, HSP90B1, MT1X, B2M, SDC4, UBC, PTMA, NAMPT, AKAP12, CCNI, ENO1, HSPA5, TPT1, SERPINE1, RPLP1, ERC2, CALD1, RPL37A, RPS27A, CXCL8,
RPS6, PRRC2C, ANXA5, SPARC, CDH13, S100A10, PTPN12, EIF1, P4HA2, RTN4, TMSB4X, RPL34, RRBP1, S100A9, PKM, STC1, ARID4B, TMEM158, F3, S100A6, CALR, EEF2, COL6A1, RPL36, RPL11,
IL6, H3-3B, RPL28, LGALS1, RPS8, AHNAK, TRIO, MAP1B, DDIT4, NDRG1, RPL23, GRB10, B4GALT5, RPS11, CYP1B1, CALM1, SRRM2, HLA-A, CAVIN1, TPM2, RPL26, HNRNPK, RPL32, ACTG1, RPL35A,
RPS19, SERINC3, JUN, KANSL1, SMAD3, ZNF395, HSP90AB1, RPS14, SKP1, LMNA, RPL8, GNAS, RPS25, TXNIP, UBE2D2, EIF4A1, ITGA3, MARCKS, LDHA, RPL17-C18orf32, RPL5, TFPI, WTAP, CLMP, FLNB
